Organism: Homo sapiens
Source: CM4AI KOLF21J CRISPRi Gene Perturbation Atlas, Harmonizome

Up-regulated genes (184):
ABCA10, ADCYAP1R1, AIRE, AKAIN1, ALG10B, APLN, AQP6, ARGFX, ARHGDIG, ARR3, ASIC3, ASRGL1, BEND2, BOLL, BRDT, BTG4, C1orf146, C2orf72, C4orf36, C9orf50, CALHM2, CAMP, CAPS, CCDC17, CCDC178,
CCDC179, CCDC88B, CD19, CD53, CD8B2, CDH22, CFAP276, CIDEA, CNGB1, CRYGA, CTC1, CXCL16, DIP2A, DNAAF6, DNAJC22, DNAJC25, DUSP10, DUSP29, DYNAP, EDN1, EEF1G, EIF2S3B, EPHA5, FABP12, FAIM2,
FAM209A, FBXO43, FCN3, FGF18, FMO1, FPR1, GABRR1, GAS2L2, GBA3, GJD3, GK5, GML, GNA15, GOLGA8S, GPATCH1, GPR149, GRM2, H3-3A, HMGCLL1, HSPB6, IL10RA, IL15RA, IL40, IP6K2, IZUMO3,
KCTD16, KCTD19, KDM6A, KLLN, L2HGDH, LCN15, LRRC43, LRRD1, LRRIQ4, LRRN4, LUC7L, MAJIN, MAP1LC3C, MDN1, MFNG, MLST8, MOBP, MORF4L2, MSANTD2, MSR1, MTTP, MYPN, NIPAL4, NLRP6, NOS3,
NTN5, NTRK1, NUPR1, OPRL1, OR14A2, OR51M1, ORM2, OSBP2, P2RX3, P3H1, PACRGL, PARP2, PCDHB1, PCDHGA3, PDK4, PGM5, PITX2, PLAG1, PNMA8B, PON1, POU1F1, PRSS3, PRSS33, PRSS41, PSPN,
PTGDR, PTP4A2, RERGL, RIN1, RMI2, RNF6, RP9, RPS29, SAXO2, SCN10A, SEMA4F, SFTA2, SH2D6, SIX2, SLC16A8, SLC22A6, SLC25A31, SLC38A8, SMIM18, SMIM23, SMIM42, SMIM43, SMPD1, SPMIP1, SPRN,
SRPK1, ST6GALNAC2, SUN3, TBX10, TBX22, TENT5C, THEM5, TLR1, TMEM176A, TMEM178A, TMEM203, TMEM229B, TMEM31, TMPRSS3, TNFRSF6B, TNIP3, TRIM74, TSGA10IP, TSHZ1, TSR3, UBA7, UCP3, UGT1A8, UROC1, WIPI1,
XCR1, ZBTB43, ZC2HC1B, ZC3H11D, ZCCHC18, ZNF541, ZNF738, ZNF774, ZPBP

Silenced gene: IFI27L2
